# MAP4K4 knockdown 96h PC3

Organism: Homo sapiens
Source: Enrichr library L1000 Kinase and GPCR Perturbations
Set type: genes differentially expressed after knockdown, knockout, mutation or overexpression of the named gene
Resource: https://clue.io/

Up-regulated or higher (300):
AVPR1B, SERP1, C13ORF41, CYLC2, TNFSF18, ADAMTS13, TBX1, GRIK4, KIR2DS1, CA5BP1, CSN2, NDUFAF5, AIRE, SEC14L3, LOC145678, VPS37C, KRTAP2-4, KIR2DS3, LY6G6E, DRICH1, TAS2R16, OR3A1, MINK1, USP2, CEBPG,
RGS6, CNGB3, LOC729164, RREB1, RPS2P45, ALLC, MYBBP1A, FOXH1, MYO3A, ARMC7, PTGER3, RNF6, ATP4B, CADM3, P2RX2, GDF11, FGF3, PLEKHG6, APOL5, JPH2, CDK13, CPNE6, MIP, PROZ, FER1L4,
EDA, SPAM1, TCP10L3, OR7C1, POLDIP3, KCTD2, PRDM11, PDHA2, MBD2, TRMT9B, GTF3A, GART, RAP1GAP, FTL, GABRQ, HR44, RIMS1, LCOR, KIR2DL2, POLG, CPA2, TAB1, KCNH1, PIK3C2G, A4GNT,
EFNB1, KIR2DL1, PGRMC2, NEU2, APBB2, TRIM17, MCM3AP, PDIA2, ETV3, MED25, KIAA0509, POFUT2, LOC100131825, HCG4, FAHD2A, FSHR, PRO2964, OR7E19P, REST, CNKSR2, PLEKHA8P1, FOXJ2, GRM7, GRID2, SLC6A4,
IMPG2, PSG3, SMG7-AS1, KIR2DS4, CDON, RPL22, MC5R, ZC3H7B, USP36, PLSCR2, MAN1A2, ALDOB, GABRB2, ZBP1, S100G, KCNMB3, ACAA1, DGCR8, IMPG1, CRYGA, FZD9, DMAC2L, CTF1, KRT37, PCDH11X,
ERC2-IT1, ATP4A, CYP2R1, RRP12, AQP2, SLC1A7, ELP6, POMP, MMP16, SPRED2, CYLC1, SMAD5-AS1, GRM1, CHMP4A, NPPB, KIR3DL1, CEACAM21, NUDT7, UBE2D4, FEZF2, PAK4, ZNF324B, ZC3H3, GRIA4, SLC25A6,
DCAF13, PLA2R1, CTAGE1, HCRTR1, PXN, INSRR, LALBA, FAM182B, ULBP1, CLCNKB, SYT12, TULP2, AVPR2, OR7A17, GUCY2D, KRTAP9-9, KIT, FRMD1, DNAJC28, NR5A1, OPCML, LIM2, CATR1, OR1G1, TACR2,
LOC92249, THRA, DAB1, CASKIN2, KRT35, MROH7, NCAM2, EEF2, ARL4D, VILL, SLC66A3, NRL, THRB, OR2B6, DELEC1, PCDHB1, RPL29, CNGA1, PFKL, WWP2, RDH8, RELA, PMS2P4, INPP5K, KCNE2,
RHEB, SAMD4A, DKFZP434C153, PKDREJ, SP3P, LINC00588, KRTAP1-3, IFNA2, BPY2, PSG11, KIR2DL3, USP10, PHF24, SENP3, KIR3DS1, ARHGAP28, CABP2, SLC34A1, GABRR2, PAX4, PLAAT2, CLDN14, PRR13, CEP170B, TEX13A,
TBC1D29P, SEC14L4, TNNI3K, EPHA3, TNK1, GAST, OPRD1, KRTAP5-9, VPS53, CDKN2A-AS1, OR12D3, TMEM222, XCR1, LOC257152, DMPK, ASIC1, GP2, CHRM5, NSUN7, PRLR, RNF2, NUP50, CANT1, SLC25A30, ASCL3,
EPM2A, H2BC13, RNPEPL1, CAB39L, RNF17, C5AR2, PSPN, KRT12, NIPAL3, BSN, EXTL1, CRYBB2, EIF4G2, GRIK2, FASTKD4, SOX10, NIT1, NCR2, GSK3A, ADAM30, YIPF4, ZXDB, CACNG5, OR10J1, OR2F2,
LRIT1, ZIM2, ATG13, BEGAIN, GCGR, HUNK, PPP4R4, NOX3, TPT1P8, MSI1, POU6F1, ZP2, REG1CP, MIEF1, MYT1, ZNF16, BTNL2, NRSN2, SIK2, PPFIA2, SHPK, PDE1C, DUSP21, ZNF460, DYRK1A

Down-regulated or lower (300):
SAFB, ZWINT, DDX28, CDKL2, NOL10, UCP1, PCDHA2, ADRA1A, KIF24, PYY, CDC14A, ZNF671, FAM224A, NET1, TRAIP, SLF2, ZBTB33, AKAP5, NPHP1, MRPL44, CROCCP3, HAPLN2, FAM13C, ABCG4, EXOSC5,
PDK3, KHDRBS1, NCBP1, IFT54, MAP4K4, LOC100129648, OR51E2, RBM48, TTLL5, DUX1, DCAF1, PPBPP2, FCGR1A, DNAJC9, GSR, MCF2L2, ONECUT1, ACSBG1, CDH8, HNRNPM, SSX3, HP1BP3, MT2A, OSGEP, SLC4A5,
CEP290, TRIP11, CCDC144A, EDDM3A, ZNF839, SLC4A10, HNRNPR, ITGB3, CNTN2, PRELID3A, TAF7L, PARP2, ADGRE5, SCAND2P, CAPN11, C1orf35, EPN1, ATP1B4, SPTBN4, OR7E87P, RNGTT, LONP1, SOX30, RAD52, APBA1,
RPL13A, PIAS2, PTDSS2, HS3ST3B1, AMH, PHTF1, VENTXP1, ABCD4, L3MBTL1, VEZT, NRF1, TMEM63A, BEST1, ULK4, PDE1B, RIF1, PHF8, GPR21, HROB, PBOV1, RHO, ZNF362, RPL18, NAGA, ABCD2,
ZNF592, RBBP4, P2RY1, PTPRN, REPS1, GGCX, HNRNPA2B1, DNAJC17, CFAP70, HAUS5, CD63, CEP41, PCSK6, EMC1, GARNL3, FGF23, RAB28, SPINT3, PAQR5, RPS14, ABHD17B, BAZ2A, ELL, PSMB1, ZSWIM1,
TMF1, NOP14, ING4, PEX1, BLTP3B, ATF7IP, CNGB1, CFAP46, SHBG, HLA-DOA, SNTG2, BCAP29, VPS16, RTEL1, LOC100507424, BEST2, GJC2, GPR45, EPOR, TLL2, COQ6, RPS6KA6, MTG1, PDCD2, GRM8,
ELK4, MIA2, PPIEL, TRD, PEX5L, TAS2R14, EWSR1, RPL3, BMP2K, ILF3, POLR3F, NFX1, LGSN, INSL5, ARSB, GYPE, ST8SIA3, KIR3DX1, CRISP1, PHB2, ATOH1, PAXBP1, SLC17A4, CYP2U1, HTRA2,
QSER1, ABCB11, MPIG6B, TCF3, PRPF31, ADAM7, PRKCG, SBNO1, TTC39A, GPKOW, TPT1, RALGAPA1, MYH15, GPATCH4, CYP20A1, CDKN2D, VCPIP1, ZNF695, PARD3, ADRB3, DHPS, FCF1, ANP32CP, SYNJ2, TAPT1,
LOC100130741, IRS4, SENP7, ASIP, DPY19L1P1, GLRX3, MYL10, TUBB7P, PPEF2, OSGIN2, N4BP2L2-IT2, SLC25A13, BCL2L10, PRY, MUL1, THAP11, DOCK10, ACTR5, NAG18, THAP3, ZNF384, TBX19, RPL37, FBXO4, ABCC9,
RPN1, PRODH2, SUGP2, KCNC4, GP6, ABCB6, SLC66A1, BTN2A3P, MAGEC3, MASP1, DMC1, ZNF562, CACNA2D3, SUPT7L, ANK1, GJA9, ZBTB14, PTK2, ZNF224, TNPO2, GP5, PABPC1, TMEM144, RPL24, ATP9B,
TNKS, KCNA10, ZKSCAN8, DOHH, IFNW1, METTL17, IFNA6, RPL10A, ANKMY1, PMCHL1, HAO1, LOC51145, AKIRIN2-AS1, PPIA, CNOT9, PDE4D, TEDC2, SMAD9, TYMS, RPS3A, MOG, ADGRV1, CEACAM4, CYP4F11, LDHC,
CD22, PDE3A, FASTKD2, GRAP, HMG20B, SLCO1A2, TRPM1, GCKR, USP19, RPS6, MRPS18C, DLGAP2, PRSS53, MTNR1A, ANKS1B, TRAV8-3, NR2C1, GIT2, TJAP1, STAT2, GTF2A1, NOS1, HRH3, RASGRF1, NUBP2
